Rimonabant (Hydrochloride)_Hs 766T
Homo sapiens, Harmonizome dataset Tahoe Therapeutics Tahoe 100M Perturbation Atlas

Rimonabant (Hydrochloride) perturbation in Hs 766T cell line (Tahoe Therapeutics)

Set type: drug perturbation
Association: gene-drug perturbation associations by differential expression of gene following drug perturbation
Measurement: gene expression by RNA-seq

Increased expression (100):
PTMA, MYH9, HSP90AB1, OGA, ITCH, ANLN, TNIP1, RNF145, GPRC5A, KRT17, KDM6A, NPM1, TMSB4X, ARRDC3, HDGF, TRIO, MSN, SUCO, SRRM1, KDM3A, HNRNPU, BHLHE40, HERC3, PDK3, RPS12,
GOLGA4, KTN1, TPM3, MEF2A, INSIG2, SET, RPL3, PCBP2, EHBP1L1, DPM1, ZNF292, PTPRJ, VEGFA, PRRC2C, DIDO1, RPL7A, TOP2A, ARGLU1, ATP13A3, BNIP3L, CAPRIN2, UBA6, RPS3, UBA2, ANKRD11,
MYL6, HELZ, MYO10, EEF1A1, NUCKS1, HNRNPR, SRRM2, P4HA1, TGM2, LUC7L3, NAV2, FOXO3, RPL4, SLMAP, NUP58, PPP4R1, SLC2A1, HNRNPH1, CALR, NAP1L1, PFKFB2, ZMYM2, DNAJC5, ESYT2, UBR5,
FAM13A, RBM26, LRRFIP2, CEP250, XPO1, OGT, ADAM17, LNPEP, SMG7, PPP1R15A, UBC, ARL6IP1, RPL5, ECPAS, NDUFV2, RPL23, GATA6, SQLE, PDIA6, RPL21, TOP1, COPA, TM9SF2, PPME1, HNRNPA1

Decreased expression (100):
- CD55 (CD55 molecule (Cromer blood group))
- IL1RAPL1 (interleukin 1 receptor accessory protein like 1)
- NDRG1 (N-myc downstream regulated 1)
- TIMP3 (TIMP metallopeptidase inhibitor 3)
- CD44 (CD44 molecule (IN blood group))
- LMO7 (LIM domain 7)
- LOC112694756 (uncharaterized LOC112694756)
- MTSS1 (MTSS I-BAR domain containing 1)
- PALM2AKAP2 (PALM2 and AKAP2 fusion)
- DPYD (dihydropyrimidine dehydrogenase)
- OSMR (oncostatin M receptor)
- PDE4D (phosphodiesterase 4D)
- IGF2 (insulin like growth factor 2)
- CAV1 (caveolin 1)
- FOXO1 (forkhead box O1)
- PDLIM5 (PDZ and LIM domain 5)
- RIGI (RNA sensor RIG-I)
- FTH1 (ferritin heavy chain 1)
- GAPDH (glyceraldehyde-3-phosphate dehydrogenase)
- ZC3HAV1 (zinc finger CCCH-type containing, antiviral 1)
- PALLD (palladin, cytoskeletal associated protein)
- SAMD9 (sterile alpha motif domain containing 9)
- ABL2 (ABL proto-oncogene 2, non-receptor tyrosine kinase)
- SLC35F3 (solute carrier family 35 member F3)
- MECOM (MDS1 and EVI1 complex locus)
- ALCAM (activated leukocyte cell adhesion molecule)
- PHLDB2 (pleckstrin homology like domain family B member 2)
- HSPA5 (heat shock protein family A (Hsp70) member 5)
- AOPEP (aminopeptidase O (putative))
- GNB1 (G protein subunit beta 1)
- EGR1 (early growth response 1)
- JMJD1C (jumonji domain containing 1C)
- ST3GAL6 (ST3 beta-galactoside alpha-2,3-sialyltransferase 6)
- BRIP1 (BRCA1 interacting DNA helicase 1)
- PODXL (podocalyxin like)
- LRRFIP1 (LRR binding FLII interacting protein 1)
- HSPG2 (heparan sulfate proteoglycan 2)
- VCL (vinculin)
- GNAS (GNAS complex locus)
- ARF1 (ARF GTPase 1)
- MBNL1 (muscleblind like splicing regulator 1)
- IFITM1 (interferon induced transmembrane protein 1)
- RASAL2 (RAS protein activator like 2)
- HM13 (histocompatibility minor 13)
- BMAL2 (basic helix-loop-helix ARNT like 2)
- FN1 (fibronectin 1)
- FOXP1 (forkhead box P1)
- ZNFX1 (zinc finger NFX1-type containing 1)
- CDK6 (cyclin dependent kinase 6)
- RABGAP1L (RAB GTPase activating protein 1 like)
- TMSB10 (thymosin beta 10)
- RRBP1 (ribosome binding protein 1)
- MORF4L2 (mortality factor 4 like 2)
- ACTN4 (actinin alpha 4)
- PLS3 (plastin 3)
- RIN2 (Ras and Rab interactor 2)
- ZSWIM6 (zinc finger SWIM-type containing 6)
- PRSS23 (serine protease 23)
- NRIP1 (nuclear receptor interacting protein 1)
- HLA-B (major histocompatibility complex, class I, B)
- NEK7 (NIMA related kinase 7)
- EMP1 (epithelial membrane protein 1)
- EXT1 (exostosin glycosyltransferase 1)
- SDCBP (syndecan binding protein)
- PARP14 (poly(ADP-ribose) polymerase family member 14)
- RPS6KA3 (ribosomal protein S6 kinase A3)
- SCD (stearoyl-CoA desaturase)
- DGKH (diacylglycerol kinase eta)
- EFNA5 (ephrin A5)
- ITGBL1 (integrin subunit beta like 1)
- CNTNAP3 (contactin associated protein family member 3)
- RPL35A (ribosomal protein L35a)
- LDHA (lactate dehydrogenase A)
- MTAP (methylthioadenosine phosphorylase)
- IFI16 (interferon gamma inducible protein 16)
- STC1 (stanniocalcin 1)
- WARS1 (tryptophanyl-tRNA synthetase 1)
- RAB7A (RAB7A, member RAS oncogene family)
- FSCN1 (fascin actin-bundling protein 1)
- THBD (thrombomodulin)
- IL6ST (interleukin 6 cytokine family signal transducer)
- HERC4 (HECT and RLD domain containing E3 ubiquitin protein ligase 4)
- FNDC3A (fibronectin type III domain containing 3A)
- EGFR (epidermal growth factor receptor)
- PPDPF (pancreatic progenitor cell differentiation and proliferation factor)
- SULF2 (sulfatase 2)
- CDH11 (cadherin 11)
- NRCAM (neuronal cell adhesion molecule)
- TXNIP (thioredoxin interacting protein)
- STAT1 (signal transducer and activator of transcription 1)
- PDIA3 (protein disulfide isomerase family A member 3)
- FBXO11 (F-box protein 11)
- ABI3BP (ABI family member 3 binding protein)
- PTPN13 (protein tyrosine phosphatase non-receptor type 13)
- PARP4 (poly(ADP-ribose) polymerase family member 4)
- HLA-E (major histocompatibility complex, class I, E)
- SMYD3 (SET and MYND domain containing 3)
- PSD3 (pleckstrin and Sec7 domain containing 3)
- RALY (RALY heterogeneous nuclear ribonucleoprotein)
- DUSP4 (dual specificity phosphatase 4)
